Organism: Mus musculus
Source: Enrichr library RNAseq Automatic GEO Signatures Mouse
Set type: genes differentially expressed between conditions of a GEO RNA-seq study

Up-regulated or higher (250):
1600014C10Rik, 1700056E22Rik, Abi3bp, Acvr1c, Adam33, Adgrg5, Afap1l2, Afmid, Aif1l, Aldh1b1, Ank1, Apobec3, Apol9a, Apol9b, Arg1, Asap3, Asb11, Atp6v0c-ps2, B430203G13Rik, BC023105, BC100530, BC147527, Bmyc, Btg3, Btnl10,
C1qtnf4, C1qtnf6, C1rl, Calhm6, Camkk1, Camp, Capn11, Carhsp1, Castor1, Cbln1, Ccdc40, Ccdc86, Ccl12, Ccl7, Ccr2, Ccr5, Cd22, Cd300lf, Cd4, Ceacam10, Ceacam19, Chi3l1, Chpf, Cmpk2, Col1a1,
Col3a1, Colec12, Cripto, Csf3r, Csprs, Ctla4, Cxcl10, Daxx, Hrh2, Dynlt1b, Dynlt2b, Ears2, Ece1, Ehd4, Lbp, Eif2s3x, Elavl4, Nbl1, Fam72a, Fanca, Fcgr1, Fcgr4, Foxp3, Gatm, Gbp3,
Gbp6, Gbp7, Glo1-ps, Gm10182, Gm10240, Gm10645, Gm11425, Gm12346, Gm13370, Gm14414, Gm14682, Gm15501, Gm18445, Gm19680, Gm21748, GM21860, Gm26992, Gm38050, Gm43302, Gm6206, Gm7658, Gm7993, Gm8407, Gpr84, Gvin-ps4,
Gvin2, H2-T24, Hapln3, Hdac1-ps, Hjurp, Hmga1b, Hmgn2-ps, Hpcal4, Hpn, I830077J02Rik, Ifi202b, Ifi203-ps, Ifi205, Ifi208, Ifi35, Ifi44, Ifi47, Ifit1bl1, Ifit2, Ifit3, Ifit3b, Ifitm6, Igflr1, Igtp, Iigp1,
Iigp1c, Isg15, Isg20, Kcnn4, Kdm5c, Khdc3, Klra17, Klrg1, Krt83, Lgi4, Lipg, Lpgat1, Lrrc25, Lrrc27, Ly6a, Ly6a2, Lyplal1, Maf, Manbal, Med11, Misp, Mogat2, Mrgpra2b, Mrpl43, Mrps12,
Mrps23, Mrps34, Mrps7, Ms4a4c, Ms4a6b, Msc, Myd88, Mylk, Nectin4, Nlrp1b, Nod1, Nos2, Npl, Cnp, Nr1h3, Nrep, Nxpe4, Oasl1, Ogfrl1, Olfml3, Or8b53, Palm, Pbx2, Pgk1-rs7, Pglyrp1,
Phf11d, Pi16, Pigyl, Pknox2, Plac8, Plcb4, Plekho1, Plekhs1, Plxnb2, Pml, Pmm1, Pnp, Popdc1, Popdc3, Prr7, Prss46, Psme2b, Pstpip1, Rab26, Rabgap1l, Radil, Rgl1, Rgs10, Rigi, Rnps1-ps,
RP23-179K7.3, Rpl3, Rps2-ps10, Rps2-ps6, Rsad2, Saa1, Samd11, Scand1, Sdc3, Sell, Sft2d1rt, Siglec1, Sirpb1a, Sirpb1b, Sirpb1c, Sirpd, Slc28a2b, Slfn1, Slfn10, Slfn2, Slfn4, Slfn8, Smc1b, Spsb2, Steap3,
Stfa1, Stfa2, Tcaf1, Tcaf2, Tgif2-ps2, Tgtp1, Tgtp2, Timeless, Tinagl1, Tlr3, Tmem171, Tor3a, Tpgs1, Trac, Treml2, Trex1, Trim30c, Tspoap1, Ugt1a1, Ugt1a8, Usp18, Yipf3, Zdhhc23, Zfp558, Zfp773

Down-regulated or lower (250):
A4galt, Abcb6, Abcc1, Abcg3, Acox1, Acp3, Acss2, Adamts9, Adh7, Afp, Ahcyl1, Akr1b8, Alcam, Aldh4a1, Aldh9a1, Antxr2, Asap2, Asb2, Atp2a3, Atp9a, Bbs12, BC035044, Brsk1, Cacna2d2, Cad,
Calr3, Carnmt1, Ccbe1, Cd81, Cd8a, Cd9, Chad, Chrna2, Chst10, Ciita, Clec2i, Cmss1, Colq, Crocc, Csf3, Ctc1, Ctsw, Cxcl1, Cxcl2, Cxcl3, Cxcl5, Cxcr6, Dars1, Ddx3y, Dnase1,
Dpp4, Dpy19l3, DUSP13, E2f6, Ednrb, Eif2s3y, Emp1, Ephx1, Epm2aip1, Fam135a, Fancm, Flnb, Fosl1, Fv1, Galnt14, Garem2, Gbe1, Gbp10, Gbp2b, Gca, Gclc, Gclm, Gcn1, Gcsam, Gja1,
Gja6, Gm10359, Gm12671, Gm13123, Gm14288, Gm14387, Gm14421, Gm15459, Gm17195, Gm20458, Gm20661, Gm20939, Gm45234, Gm6565, Gm6863, Gm7334, Gm7666, Gm8355, Gm8494, Gm8730, Gm9625, Gng4, Gpi-ps, Gpm6b, Gria3,
Gsta3, Gtf2i, Gzma, Gzmb, Hamp2, Hdgfl3, Hspb7, Ifi27, Il12a, Il12b, Ints7, Itga1, Ivns1abp, Kcnh7, Kdm5d, Klhl20, Kpna2-ps, Lad1, Lama5, Layn, Ldhd, Lipo3, Lmbrd2, Lonrf3, Lox,
Map3k6, Mcoln2, Mdn1, Mmp27, Mmp8, Mpc1, Mthfd1, Mthfd2l, Myef2l, Myo19, Nat10, Nqo1, Nr1d1, Odc1, Oplah, Padi2, Pak6, Pcdhgb7, Pcx, Pdcd5-ps, Pdia5, Phlda1, Phtf2, Pigg, Piwil2,
Pla2g4f, Ppbp, Prdx3, Proz, Prps2, Prrt1, Psg19, Psma8, Ptgr1, Ptgs2, Pvr, Rbfox2, Rec114, Rgcc, Rgs9bp, Rhpn2, Rida, Rin1, RP23-220F20.2, Rpgr, Rpl3-ps1, Rrp1b, Rtl5, Sanbr, Sel1l3,
Septin11, Septin4, Serpinb1b, Serpinb9b, Serpine3, Sgsh, Sh2d5, Slc19a1, Slc22a4, Slc32a1, Slc35d3, Slc6a9, Slc7a11, Slpi, Snapc3, Sned1, Sord, Sp6, Spint1, Spo11, Spry4, Srxn1, Sspo, St7, Stap1,
Stk32c, Tatdn3, Tbc1d24, Tbc1d31, Tcea1-ps1, Me1, Tfrc, Tg, Thbs1, Tmem184c, Tnfrsf13c, Togaram2, Treml4, Trim37, Trim43b, Trim69, Trpc2, Trpm5, Trpv4, Tspan33, Ttpa, Tubd1, Txnrd1, Ufl1, Unc5b,
Usf2-ps1, Uty, Vgf, Vnn3, Whrn, Yy2, Zfp125, Zfp182, Zfp40, Zfp605, Zfp677, Zfp715, Zfp758, Zfp942, Zfp943, Zfp944, Zfp950, Zfp951, Zfp966, Zfp971, Zfp984, Zfp995, Zik1, Zkscan3, Znf41-ps

Gene list: Facilitates Mrna Lifetime Mettl3 GSE108330 1
Study: GSE108330
